Val-Val-Val
Homo sapiens, Enrichr library LINCS L1000 Chem Pert Consensus Sigs

Set type: genes differentially expressed after treatment with a drug or compound
Resource: https://maayanlab.cloud/sigcom-lincs/#/Download

Up-regulated or higher (247):
ABAT, ABCA5, ABCA8, ACLY, ACSL1, ADAMTS5, ADH1C, ADRA2A, AGT, AGTR1, AKAP7, ALB, ALDH1A1, ALDH1A3, ALDH3A2, ALDOB, ALOX5, ANK2, ANPEP, ARAP2, ARG1, ARHGEF6, ASCL1, ASRGL1, AZGP1,
BAALC, BBOX1, BCAS1, BLNK, BRD4, CA2, CAPN3, CAST, CCN3, CD36, CD69, CDC20, CDK14, CDKN1B, CEACAM1, CHFR, CHL1, CILP, CKLF, CKS1B, CKS2, CLTB, CPA3, CPB1, CREB3L2,
CRYL1, CSRP2, CTDSPL, CTSG, CYP4F3, CYP51A1, CYTL1, DDX39A, DEFB1, DFFB, DLK1, DUSP3, ENPP4, EREG, EYA1, F13A1, F5, FABP4, FABP5, FCER1A, FCGR2B, FGFR3, FKBP10, FKBP1B, FOXG1,
FRMD4B, FSCN1, G0S2, GABRP, GALNT3, GATM, GLUD1, GOLM1, GOLT1B, GPM6B, GPX1, GSAP, GSTA1, GUCY1A1, GUCY1B1, GYG1, HAL, HERC5, HEY1, HHEX, HMGB2, HMGCS2, HOXB2, HPRT1, HSPA2,
ID3, IFI44, IFI44L, IFI6, IFIT1, IGF1, IGFBP5, IL17RB, IL1R1, IL6R, IL6ST, IQGAP2, IRAK1, IRF7, IRF9, KLF6, KLK10, KLK11, KLK5, KLK6, KLK7, KRT14, KRT23, KRT5, KRT6A,
KRT6B, LAMP5, LDLRAD4, LITAF, LTB, LTF, MAF, MAN1C1, MAP3K5, MAPK1, MCAM, METTL8, MGAM, MPO, MRPS16, MSMO1, MT1E, MT1F, MT1G, MT1H, MT1HL1, MT1M, MT1X, MUC5AC, MX1,
NAV2, NCAM1, NDRG2, NFATC3, NFIB, NFKBIB, NPTX2, NPY, NSDHL, NT5E, NUSAP1, OAT, OLFML2B, PARP2, PAX5, PCDH9, PCK1, PDGFRA, PEG10, PEG3, PID1, PIP5K1B, PLCG2, PLCL1, PLCL2,
PLIN2, PLSCR1, PMP2, PPIF, PPOX, PROM1, PTGIS, PTPRN2, PTPRZ1, PTX3, PYGB, RBP1, RCBTB2, REC8, RETN, RGCC, RGL1, RNF138, RNF167, RRAGD, S100A2, S100B, SCAF4, SCGB2A1, SCGB2A2,
SCRG1, SERPINA3, SERPINA5, SERPINB2, SFRP1, SGCE, SHC1, SIRT3, SLC26A2, SLC44A4, SLPI, SMC6, SNAI2, SNRPG, SORBS1, SPATS2L, SPON1, SPRY2, SRPX, ST6GAL1, SYT11, TBC1D31, TCF4, TDO2, TF,
TFPI2, TFR2, THBS4, TLE4, TMEM100, TMEM97, TMEM9B, TMT1A, TOM1L1, TSPAN7, TUBB2A, TUBB2B, VCAN, WIPI1, ZBTB10, ZBTB18, ZFP36L2, ZNF264, ZNF415, ZNF432, ZNF586, ZSCAN18

Down-regulated or lower (248):
CORO1B, GZMB, PLXND1, TNFRSF17, MAOA, SUV39H1, RREB1, GALNT7, TNFSF4, LGSN, IL32, CD3E, MET, PIK3C2B, MAPKAPK2, SSX1, KRT8, ITGB2, SFTPC, TNFSF9, AMIGO2, CXCL11, CFH, CDC25B, ADAMTS1,
GBP2, ITGA3, FBP1, CKB, MAP3K7CL, MMP12, TMEM158, FABP6, G6PD, CFD, LPCAT1, HACD1, TAX1BP1, CBS, BIK, CNN1, CNOT4, FUCA1, SERPING1, TKT, LIMCH1, DLD, SNRNP25, RAD1, GPRC5A,
WDR70, C1QA, KIF23, CDK19, NIT1, FADD, ITM2A, TSPAN4, NVL, C1QB, PODXL, GBP1, CDC34, PRF1, NELL2, HDAC1, MSRB2, EPPK1, WDR26, NFE2L3, GPC4, DEFA5, KRT18, HMOX1, SLC39A8,
SRD5A1, PYCR1, RHOF, DROSHA, FOLR1, LYZ, SULT1C2, LMO3, MID1IP1, MSRB1, TRIM16, AIDA, DNAJB6, ITFG1, JCHAIN, AIM2, KLHDC2, FBXO28, CHI3L1, FNBP1, TENM1, SMYD3, PCGF2, SERPINA1, ENO2,
TGFB1, APOC1, KRT19, P3H2, GGTLC1, BNIP3, SLC7A5, KRT13, PLS3, DAP, IGFBP6, MYOF, NREP, DMXL2, IFITM1, ITK, SFTPB, STUB1, CTTN, SCD5, ANKMY2, CASP10, TSC22D1, EEF1A2, DSG2,
IKBKE, MAGEA6, SLC7A11, LUM, CEACAM5, TUFT1, PTGDS, MYBL1, SFTPD, SELENBP1, PIEZO1, FUT8, MPZL2, ZW10, CST3, MMP7, GGT1, DMBT1, SPRED2, BCAT1, EPHA3, CD55, ASS1, DSTN, CTSZ,
FEZ1, CEMIP, ZDHHC4, DEXI, PMP22, COL4A5, BEX3, CACNA2D2, EXOC3, RRS1, NPRL2, DUOX2, DCPH1, SLC12A2, ANOS1, TNNC1, IGSF3, PRDX2, GSDME, COL9A2, TUBB, MAGEA3, BCAS3, TFF1, SEL1L3,
AXL, LTA4H, NQO2, PAPSS2, RBPMS, CST1, FOXF2, DNM1, CLIC3, CFLAR, UBE2I, MBOAT7, TBC1D9B, NPEPL1, CTSE, CXCL10, USP6NL, TYROBP, CTSH, IRS1, HLA-DQA1, KIAA0753, TSPAN13, TENT5A, TP63,
GPNMB, SLC6A8, NT5DC2, PLAAT3, TMC6, S100A11, CXCL9, HSPB8, BASP1, RGS13, DUSP2, CHAC1, WNT5A, CADM1, LDOC1, TFPI, IDO1, MXI1, ODC1, FADS3, ABCA3, MSLN, CAV1, CCL5, ACOX2,
UCP2, STC1, CEACAM7, SHB, CCN1, TMEM243, PDE4D, PTPRM, ASNS, PLD3, CALCOCO2, CST2, CD40, CD99, TUBB6, TRAPPC4, CST4, RAP1A, SLCO1B3, NID2, SOCS3, CD320, PLCB1
